# GSE205729,GSE205731 2 V 1 TAZEMETOSTAT HUMAN

Organism: Homo sapiens
Source: Enrichr library RummaGEO DrugPerturbations 2025
Set type: genes differentially expressed after treatment with a drug or compound
Resource: https://rummageo.com/

Up-regulated or higher (1344):
ABCA4, ABCB7, ABCC3, ABCD4, ABCG1, ABHD4, ABL2, ABO, ABRAXAS1, ABTB1, ACAD10, ACCS, ACD, ACE, ACOD1, ACOXL, ACSF2, ACSS1, ACSS2, ACTBL2, ACTN1, ACVR1, ACVR1B, ACVR2B, ADAMTS17,
ADCY7, ADCY9, ADGRA2, ADGRF1, ADHFE1, ADPRHL1, AFDN, AFMID, AGBL5, AGO4, AGRN, AHNAK, AHNAK2, AK5, AKAP13, AKAP6, AKR1C1, AKT3, ALDH16A1, ALDH1A2, ALDH1A3, ALDH3A1, ALDH3B1, ALDH4A1, ALDH6A1,
ALDH7A1, ALOX12, ALPG, ALPP, AMIGO1, AMOTL2, ANKH, ANKHD1-EIF4EBP3, ANKRD1, ANKRD10, ANKRD27, ANKRD33B, ANKRD40, ANKRD9, ANTXR1, ANXA1, ANXA11, AP3S2, APCDD1, APOBEC3C, APOBEC3F, APOBR, APOLD1, APP, APPL2,
AQP7B, ARAP1, ARHGAP29, ARHGAP9, ARHGEF1, ARHGEF10L, ARHGEF17, ARHGEF28, ARHGEF6, ARID5A, ARID5B, ARL4C, ARMC12, ASB1, ASB7, ASPNAT, ASXL1, ATF6, ATG13, ATG2A, ATG2B, ATP1A4, ATP6V1G2, ATP9A, ATRN,
AURKAIP1, AXIN2, B4GALNT3, B4GALT5, BACE2, BAG6, BBC3, BBS1, BBS12, BBS2, BBS4, BBS9, BCAR3, BCAS3, BCKDHA, BCL11B, BCL2L1, BCL2L14, BCL6, BCL7A, BDH2, BECN1, BEND7, BET1L, BFSP1,
BICRAL, BKGD, BMF, BMP1, BMP4, BRD3, BRD8, BTBD16, BTBD8, BTG1, BTN3A1, BTN3A2, BTN3A3, C11orf68, C13orf46, C14orf132, C14orf93, C15orf62, C19orf44, C1D, C1GALT1C1L, C1orf115, C1orf226, C1QTNF1, C1QTNF6,
C1RL, C20orf96, C2orf42, C5, CABLES1, CADPS2, CALCOCO1, CALD1, CALML3, CAMLG, CAND2, CAPN13, CAPN8, CASP4, CASTOR2, CATSPERG, CAV1, CAVIN1, CBX7, CCDC127, CCDC28A, CCDC30, CCDC77, CCDC80, CCDC9B,
CCL22, CCN2, CCN3, CCNB1IP1, CCNDBP1, CCNG2, CCR9, CD109, CD177, CD22, CD44, CD55, CD59, CD83, CD99L2, CDCA7L, CDCP1, CDIPT, CDK10, CDK14, CDK19, CDK7, CELF5, CELSR2, CEMIP2,
CERS4, CES1, CFAP126, CFAP206, CFAP263, CFAP43, CFB, CHD6, CHIC2, CHMP1B, CHMP4C, CHPF2, CHRM2, CHST11, CHST15, CHST3, CHST9, CHSY1, CITED2, CLDN1, CLDN11, CLEC1B, CLIC5, CLIP4, CLK4,
CLN3, CLU, CMTM7, CNKSR1, CNKSR3, CNNM3, CNOT6L, CNST, CNTRL, COG2, COL26A1, COL4A5, COLEC11, COPG2, COQ8A, CPAMD8, CPM, CPNE1, CPNE2, CPSF1, CPVL, CREBBP, CREBRF, CRELD1, CRIM1,
CRTAC1, CRTAP, CSNK2A2, CSRNP1, CTBS, CTDSP1, CTDSP2, CTDSPL, CTNNAL1, CTSA, CTSB, CTSF, CTSH, CTSL, CTSO, CUL7, CUX1, CX3CL1, CYB5D2, CYBRD1, CYTH3, DAB2, DAPK1, DAZAP2, DCAF11,
DCAF12, DCAF4, DCAF6, DCAF8, DCHS2, DDB2, DDR1, DDX17, DDX39B, DEDD2, DENND11, DENND6B, DEPP1, DHFR2, DHRS12, DHRS3, DHX32, DHX34, DHX35, DHX40, DIS3L2, DISC1, DKK1, DMGDH, DMRTC2,
DNAH11, DNAH5, DNAJC18, DNAJC6, DNASE1, DNHD1, DNMBP, DOCK1, DOCK5, DOCK6, DOCK8, DOCK9, DOK4, DOK7, DPH1, DPH5, DPP4, DPYD, DPYSL2, DQX1, DSC3, DSCAM, DSTYK, DUS4L-BCAP29, DUSP5,
DUSP6, DYNC1H1, DYRK1B, EBF4, ECE1, ECPAS, EDC3, EEF1A1, EEF1AKMT3, EEF1G, EEF2, EEIG1, EFEMP1, EFHC1, EFNA1, EFNB2, EFNB3, EGFR, EHMT2, EIF2A, EIF2D, EIF2S3, EIF3A, EIF3D, EIF3F,
EIF3G, EIF3H, EIF3L, EIF4A2, EIF4B, EIF4E3, ELAPOR1, ELMO3, ELP2, EMP1, EMP3, ENC1, ENDOV, ENO1, ENTPD6, ENTREP1, EPB41L2, EPG5, EPHA4, EPHX4, EPS15, EPS8L2, ERAP1, ERBB3, ERCC5,
ERGIC3, ERMAP, ERO1B, ERP27, ERRFI1, ETHE1, ETS1, ETS2, ETV1, ETV3, ETV4, ETV5, EXOC4, EZH1, F2RL1, F8, FAAH2, FAIM2, FAM149B1, FAM234A, FAM43A, FARP1, FBLN1, FBXL16, FBXL4,
FBXO10, FBXO21, FBXO31, FBXO32, FBXW8, FBXW9, FCGBP, FCHO2, FGD3, FGF1, FGFR1, FGFR2, FGFR3, FGGY, FHDC1, FMO4, FMO5, FOSL2, FOXC1, FOXN3, FOXO1, FOXO4, FRAS1, FRAT1, FRAT2,
FRMD3, FRY, FTL, FUCA1, FURIN, FYCO1, FZD2, FZD4, FZD5, FZD7, GAA, GAB2, GABARAPL1, GANAB, GARRE1, GAS1, GAS6, GAS7, GATA3, GBP2, GDPD1, GDPD5, GGT5, GGT7, GID4,
GIT2, GJA5, GLG1, GLI3, GLMP, GLP1R, GLRB, GLUL, GM2A, GNG11, GNS, GOLPH3L, GPATCH8, GPNMB, GPR137B, GPX3, GRAMD1C, GRAMD2B, GRB7, GRHPR, GRID1, GRN, GSN, GSTK1, GSTM3,
GSTO2, GSTZ1, GTF2IRD1, GTF2IRD2B, GTF3C3, GUCY1A1, GUSB, H2AC25, H6PD, HACE1, HBE1, HBP1, HDAC10, HDAC5, HDAC7, HDAC9, HECA, HEG1, HERC6, HERPUD1, HERPUD2, HES2, HEXA, HHAT, HINFP,
HIP1R, HIVEP1, HLA-E, HMCN1, HMGA2, HMGCL, HMGXB3, HNMT, HOXA5, HPS5, HRK, HS1BP3, HSD17B11, HSD17B2, HSPA1A, HSPA1B, HSPA8, HUNK, ICAM1, IDS, IER3, IER5, IFFO2, IFIT2, IFIT3,
IFNGR2, IFNLR1, IFT140, IFT38, IFT46, IFT52, IGBP1, IGF1R, IGF2BP1, IGFALS, IGSF22, IKZF4, IL10RB, IL18, IL20RA, IMPDH2, INAVA, ING4, INHBB, INPP4B, INPP5J, INPP5K, INSR, INTS11, IP6K1,
IPO5, IPO7, IQCN, IQGAP1, IQGAP2, IRF2, IRF2BP2, IRF6, IRS1, IRS2, IRS4, ISLR, IST1, ISYNA1, ITGA2, ITGA3, ITGA9, ITGB2, ITGB3, ITGB4, ITGB5, ITPKC, ITPR1, ITPRID1, IVD,
JADE2, JAG1, JAG2, JAK1, JMJD1C, KANK1, KANSL1, KANSL3, KASH5, KAT6B, KATNIP, KCNH8, KCNK2, KCTD2, KCTD20, KDM3A, KDM4B, KDM5B, KDM5C, KDM7A, KDR, KDSR, KIAA0040, KIAA0319L, KIAA1143,
KIAA1217, KIAA1549L, KIAA1671, KIDINS220, KIF13B, KIF26B, KIF3B, KIF3C, KIF5C, KIRREL1, KIZ, KLC4, KLF9, KLHDC2, KLHDC3, KLHL21, KLHL24, KLHL29, KLHL31, KLHL36, KLHL38, KLHL5, KREMEN1, L1CAM, LAMA4,
LAMA5, LAMB3, LARP6, LATS2, LCA5, LCN2, LEMD1, LEPROT, LETM2, LETMD1, LGALS8, LHFPL6, LIF, LIMA1, LIMK2, LIPG, LIPH, LITAF, LMBR1L, LMF1, LMNB2, LMO7, LOC102724428, LONP1, LPCAT1,
LRCH1, LRIG1, LRP10, LRP5, LRPPRC, LRRC1, LRRC23, LRRC27, LRRC37A3, LRRC41, LRRC51, LTA, LTA4H, LTBP3, LTBP4, LY6G6C, LYPD5, LZTFL1, LZTS3, MACF1, MACROD2, MADD, MAF1, MAG, MAGEB4,
MAML1, MAML2, MAN1A1, MAN1B1, MAN2B1, MAP1B, MAP2K5, MAP3K20, MAP3K5, MAPKBP1, MARCHF8, MARF1, MARVELD1, MAU2, MBOAT1, MBTPS1, MCM3AP, MED23, MEF2D, MEGF10, MEGF6, MEGF8, METAP1D, METTL25B, MGAT4B,
MGP, MIA3, MIB2, MICU1, MIEF2, MIF4GD, MIMS2, MKRN1, MLPH, MLXIP, MMP12, MMP14, MMP2, MMS19, MN1, MOAP1, MOK, MPG, MPZ, MRE11, MRPL10, MRPL45, MRPS27, MSH5, MSMB,
MSRB3, MT2A, MTMR10, MTMR14, MTMR3, MTURN, MUC20, MUSK, MXI1, MYC, MYCN, MYEOV, MYH14, MYO18A, MYO7B, MYO9B, MYOF, MYOM1, MYPN, N4BP2L1, NANOS3, NATD1, NBAS, NBR1, NCAM1,
NCKAP5L, NCOA4, NCOA7, NEBL, NEDD4L, NEDD9, NEK10, NEK11, NEK5, NEK9, NEO1, NF2, NFATC1, NFATC2, NFKB2, NINJ1, NIPAL3, NKPD1, NLGN3, NLRP4, NNMT, NOA1, NOB1, NOP53, NOS1AP,
NOTCH3, NPAS2, NPIPB2, NR1D1, NR1D2, NR1H3, NR3C1, NRP1, NT5E, NTN4, NTRK2, NUAK1, NUCB1, NUMA1, NUP133, NXN, OAS1, OBSCN, OBSL1, OCEL1, OGA, OLFM4, OLFML2A, OLR1, OPN3,
OPTN, OR10K2, ORAI3, OS9, OSBP2, OSBPL9, OSER1, OVGP1, P3H2, PABPC1, PALD1, PAMR1, PAPOLG, PARP12, PARP14, PARP3, PARP4, PARVA, PAWR, PBXIP1, PCDHA3, PCIF1, PCK2, PCMTD2, PCNX1,
PCNX2, PCSK6, PDE1C, PDE5A, PDE6A, PDE8B, PDGFB, PDGFRA, PDK2, PDK4, PDPR, PDZD2, PDZK1IP1, PEBP4, PER1, PEX11G, PEX6, PFKFB3, PGF, PHC1, PHGDH, PIAS1, PIGV, PIK3C3, PIK3IP1,
PIK3R4, PINK1, PIPOX, PITRM1, PKD1L2, PKN1, PLA2G4C, PLAAT3, PLAAT4, PLCD1, PLCD3, PLD2, PLD3, PLEC, PLEKHB1, PLEKHF1, PLEKHM1, PLEKHM3, PLPP3, PLSCR4, PLXNB2, PMPCB, PNMA2, PNPLA2, PNPLA6,
PNRC1, PODXL, POLL, POLM, POPDC3, POTEI, POU2F3, PPFIBP2, PPIL6, PPOX, PPP1R10, PPP1R15A, PPP1R26, PPP1R3C, PPP3CA, PRAG1, PRCP, PRDM1, PRG2, PRKCSH, PRMT2, PROSER2, PRPF6, PRRG1, PRRT1,
PRSS23, PRX, PSCA, PSEN1, PSG4, PSG5, PSG6, PSG8, PSG9, PTCH1, PTGES, PTK7, PTPN14, PTPN23, PTPN6, PTTG1IP, PUDP, PUM1, PUM2, PYGB, PYGL, QARS1, R3HDM2, RAB11FIP1, RAB17,
RAB24, RAB31, RALGDS, RANBP10, RAP1GAP2, RAPGEF1, RARRES2, RASAL2, RASGRF1, RASL11A, RASSF3, RBKS, RBL2, RBMS2, RCBTB1, RECQL5, RELB, REPS2, RERE, RETREG2, RETREG3, REXO2, RFX3, RGCC, RGMB,
RHOBTB3, RHOU, RHPN2, RICTOR, RIN1, RIN2, RIPK4, RIPOR2, RMND1, RMP64, RND3, RNF103, RNF123, RNF152, RNF157, RNF216, RNF39, RNF44, RPL10A, RPL13A, RPL15, RPL21, RPL23A, RPL3, RPL7,
RPLP0, RPS2, RPS27, RPS5, RPS6KA2, RPSA, RPUSD4, RTL10, RUFY1, RUNX2, RUSF1, RWDD2A, RXRB, S100A3, S100P, SAA2, SACK1F, SAMD4A, SAP30L, SASH1, SAV1, SBF2, SCARA3, SCCPDH, SEC14L2,
SEC24B, SEMA3B, SEMA4D, SEMA4F, SEMA6C, SERPINB1, SERPINE1, SERPING1, SERTAD4, SETDB1, SETDB2, SEZ6L2, SFRP1, SFTPA2, SGCE, SGK1, SH3BP4, SH3TC2, SH3YL1, SHANK2, SHB, SHROOM3, SIAE, SIDT2, SIM1,
SINHCAF, SIRT3, SKI, SLC12A6, SLC13A3, SLC1A3, SLC22A2, SLC22A23, SLC23A1, SLC25A38, SLC25A6, SLC26A11, SLC27A1, SLC29A3, SLC2A10, SLC31A2, SLC35D2, SLC35E2B, SLC35H1, SLC37A3, SLC38A1, SLC38A2, SLC3A2, SLC41A3, SLC43A1,
SLC44A2, SLC48A1, SLC52A3, SLC5A1, SLC5A3, SLC6A6, SLC9A8, SLITRK6, SLTM, SMAD3, SMAD6, SMIM29, SMPX, SMURF2, SMYD3, SNAPC1, SND1, SNED1, SNRNP200, SNX33, SNX9, SORBS1, SORBS2, SORL1, SOX9,
SP8, SPATA13, SPATA20, SPDYE2B, SPINT1, SPIRE1, SPOCK2, SPPL3, SPRED1, SPRED2, SPRY1, SPRY2, SPRY4, SPSB3, SPTAN1, SPTLC2, SQSTM1, SRGAP1, SRGAP2, SSPN, ST13, STAG3, STARD13, STAT2, STAT5A,
STAT5B, STING1, STK16, STOM, STON1, STS, STX3, SUFU, SUMF1, SUMF2, SUN1, SUPT6H, SUSD2, SUSD6, SVIL, SWT1, SYCP2L, SYMPK, SYN3, SYNE3, SYSRN, SYT17, SYTL4, SYTL5, TACC2,
TBC1D1, TBC1D14, TBC1D2, TBC1D22B, TBC1D2B, TBC1D5, TBC1D8, TBC1D9, TBL1X, TCP11L2, TCTN2, TEF, TEP1, TESK2, TFPI2, TGFBR2, TGFBR3, TGFBRAP1, TGIF1, THBS1, THBS3, THG1L, THNSL1, THNSL2, THRA,
THSD4, TIAM2, TIMP2, TIMP3, TINAGL1, TKFC, TLE4, TLN1, TLR1, TLR5, TLR6, TLX2, TM9SF4, TMC1, TMC4, TMCO6, TMEM115, TMEM143, TMEM156, TMEM185A, TMEM187, TMEM59, TMEM86A, TMEM94, TMPPE,
TMPRSS2, TMPRSS3, TNFAIP1, TNFRSF21, TNFSF10, TNFSF15, TNIP1, TNKS, TNNC1, TNS1, TNS3, TOM1L1, TOMM20, TOMM7, TOP1MT, TP53BP1, TPM1, TPR, TPTEP2-CSNK1E, TRAF3IP2, TRAF7, TRAK1, TRANK1, TRAPPC6A, TREML1,
TRIB2, TRIM29, TRIM63, TRMT5, TRPM6, TSC1, TSG101, TSHZ1, TSNARE1, TSPAN2, TSPAN6, TSPAN9, TSPOAP1, TTC17, TTC21A, TTC21B, TTC27, TTC8, TTLL1, TUBA1A, TUT1, TUT4, TWIST2, TXNRD3, UBA7,
UBALD2, UBE2H, UBE3B, UBE4B, UBL3, UBL7, UBR2, UBXN6, UBXN7, UGCG, UIMC1, ULBP1, ULK1, ULK2, UNC45A, UNC93B1, USP11, USP19, UST, UTP14A, UTP25, UVSSA, VAT1, VDR, VIPAS39,
VPS11, VPS13C, VPS13D, VPS35L, VPS51, VSIG10, VSIR, WASF2, WASHC2A, WASHC2C, WBP1L, WDR13, WDR19, WDR26, WDR35, WDR45, WDR54, WDR59, WDR6, WDR81, WDTC1, WIPI2, WNT2B, WNT5B, WNT7B,
WNT9A, WTIP, WWC1, WWC3, XAB2, XPC, YEATS2, YIPF3, YPEL1, YPEL2, YPEL3, YPEL5, ZBED1, ZBED3, ZBTB22, ZBTB26, ZBTB34, ZBTB38, ZBTB44, ZDHHC7, ZER1, ZFP14, ZFP2, ZFP36L1, ZFP90,
ZFYVE1, ZIC4, ZKSCAN8, ZMYM4, ZMYND8, ZNF211, ZNF217, ZNF250, ZNF251, ZNF277, ZNF282, ZNF322, ZNF33B, ZNF345, ZNF367, ZNF384, ZNF391, ZNF395, ZNF404, ZNF446, ZNF469, ZNF488, ZNF490, ZNF496, ZNF507,
ZNF517, ZNF581, ZNF585B, ZNF610, ZNF623, ZNF624, ZNF641, ZNF646, ZNF697, ZNF75D, ZNF763, ZNF836, ZNF862, ZNF875, ZPLD1, ZSCAN20, ZSCAN4, ZSWIM4, ZZZ3

Down-regulated or lower (1581):
AACS, AADAT, AAK1, ABCA12, ABCB6, ABCE1, ABCF2, ABHD11, ABHD5, ACADM, ACAP3, ACER3, ACLY, ACO1, ACOT7, ACSL1, ACTL6A, ACTR2, ACTR3, ACTR6, ACY3, ADO, ADORA1, AFG2A, AGPAT4,
AIFM1, AIMP1, AK1, AK2, AK3, AK6, AKAP5, AKIRIN1, AKR1B10, AKT1, AKTIP, ALDH1A1, ALDH3B2, ALG13, ALG14, ALG6, ALG8, ALG9, ALKBH6, ALYREF, AMMECR1, ANAPC15, ANAPC7, ANKLE2, ANKRD22,
ANKRD49, ANLN, ANO10, ANP32E, ANXA7, AP1S3, AP2S1, AP5M1, APLP1, AQP3, ARF4, ARF6, ARGLU1, ARHGAP11A, ARHGDIA, ARHGEF38, ARL6IP5, ARLN, ARMC6, ARPC1A, ARPC5L, ARSH, ASAH2B, ASAP3, ASCC2,
ASF1A, ASF1B, ASPH, ASRGL1, ATAD2, ATAD3A, ATAT1, ATF5, ATG3, ATG4A, ATP1B3, ATP23, ATP5MC1, ATP5MC3, ATP5MJ, ATP6V0B, ATP6V0C, ATP6V0D2, ATP6V0E2, ATP6V1A, ATP6V1B1, ATP6V1D, ATPAF1, ATPSCKMT, AUNIP,
AURKA, AURKAIP1, AZGP1, B3GNT5, B3GNT9, B4GALT4, BAD, BAG2, BAK1, BARD1, BAZ1A, BBOX1, BCAS2, BCCIP, BCL3, BCL7C, BCLAF1, BEND6, BICDL1, BLOC1S2, BLVRB, BLZF1, BMP7, BNIP1, BNIP3,
BNIP3L, BOLA3, BOP1, BORCS8, BRCC3, BRI3BP, BRIX1, BRMS1L, BSPRY, BTG3, BUB1B, BUB3, BUD23, BZW1, C11orf24, C11orf98, C19orf47, C1GALT1, C1orf122, C6orf136, C9orf152, C9orf40, CA9, CACYBP, CALM1,
CALM3, CALR, CAPZA1, CARD16, CARS2, CASP14, CASP8AP2, CBFB, CBX1, CBX3, CC2D2B, CCDC137, CCDC167, CCDC18, CCDC28B, CCDC32, CCDC86, CCDC88A, CCDC88B, CCDC91, CCNA2, CCNB1, CCNC, CCND3, CCNE1,
CCNE2, CCNH, CCNJ, CCNK, CCT2, CCT5, CCT6A, CCT7, CD151, CD164, CD24, CD36, CD46, CDC20, CDC25A, CDC42, CDC45, CDC6, CDCA4, CDCA7, CDCA8, CDK1, CDK2AP1, CDKN2C, CDKN2D,
CDKN3, CDPF1, CEACAM19, CEBPZOS, CENPA, CENPE, CENPI, CENPK, CENPL, CENPM, CENPN, CENPQ, CENPS-CORT, CENPU, CENPV, CENPW, CENPX, CEP15, CEP295, CEP43, CEP55, CEP57L1, CEP70, CEP83, CFAP20,
CFAP298, CFAP45, CFI, CFL2, CHAC2, CHAF1A, CHCHD1, CHCHD10, CHCHD3, CHEK2, CHKA, CHLSN, CHORDC1, CHPT1, CHRNA5, CIAO2A, CINP, CIP2A, CISD2, CKAP4, CKB, CKLF, CKMT1A, CKMT1B, CKS1B,
CKS2, CLCA2, CLCC1, CLDN8, CLEC7A, CLN6, CLPB, CLSPN, CLTB, CMAS, CMC2, CMPK1, CMSS1, CNIH2, CNN3, CNOT9, COA6, COIL, COL1A1, COMMD1, COPS6, COPS9, COQ2, COQ3, CORO1A,
CORO1C, COTL1, COX11, COX16, COX20, COX7A2, COX7B, COX8A, CRABP2, CRCP, CRELD2, CREM, CRIP2, CRLS1, CRYBG2, CRYZ, CSE1L, CSTF2, CTPS1, CTSC, CTSV, CUL3, CWC25, CYB561, CYB561D2,
CYB5B, CYB5R2, CYCS, CYP4B1, CYP51A1, DBF4, DBI, DBNL, DCAF13, DCBLD1, DCK, DCTPP1, DDA1, DDAH1, DDAH2, DDIT4, DDX24, DDX39A, DDX46, DDX5, DEF8, DEGS1, DEK, DENR, DEPDC1B,
DEPDC7, DERL2, DESI2, DHCR7, DHRS11, DHRS2, DHTKD1, DHX29, DHX9, DIRAS3, DKC1, DLAT, DLX2, DLX3, DMAP1, DNAAF5, DNAH14, DNAJA1, DNAJC2, DNAJC24, DNAJC30, DNAJC7, DNAJC8, DNAJC9, DNLZ,
DNM1L, DNMT3A, DOLPP1, DONSON, DPEP2, DPF1, DPP9, DPY19L1, DSCC1, DSTN, DTL, DUSP4, DYNC1LI1, DYNLL1, DYNLT1, DZIP1, E2F1, E2F2, EBNA1BP2, ECD, ECHS1, EDN2, EEA1, EED, EEF1E1,
EEF2KMT, EFHD2, EFNA3, EFS, EGLN3, EI24, EID2, EIF1AX, EIF2B1, EIF2B3, EIF2S1, EIF4E, EIF4E2, EIF5, EIF5AL1, EIF5B, ELAVL1, ELL3, ELOC, ELOVL1, ELOVL5, ELOVL6, ELP6, EMC6, EMC8,
EMC9, EME2, EMP2, ENAH, ENG, ENOPH1, ENSA, EPB41L4B, EPHB2, EPM2AIP1, EPN3, EPS8L1, ERCC8, ERG28, ERGIC2, ERH, ERP44, ERVK3-1, EWSR1, EXO5, EXOC5, EXOSC3, EXOSC8, EXOSC9, EYA2,
EZH2, F12, FAABTP, FAH, FAM111A, FAM111B, FAM120AOS, FAM177A1, FAM241A, FANCA, FARSB, FASN, FASTKD1, FBXO22, FBXO44, FBXO45, FDFT1, FDPS, FEM1C, FEN1, FERRY3, FIBIN, FIGNL1, FIRRM, FKBP3,
FKBP4, FKBP5, FLAD1, FLVCR1, FN1, FOXA1, FOXI1, FOXO6, FRMD4A, FRRS1, FUCA2, FUS, FUT2, FZR1, G2E3, GABBR2, GABPB1, GADD45A, GADD45G, GALE, GALNS, GALNT12, GALNT15, GALNT3, GAN,
GAPDH, GAS2L1, GAS2L3, GBE1, GBP1, GCA, GCAT, GCH1, GCLM, GCSH, GDF11, GGCT, GGH, GGNBP2, GGPS1, GGT6, GHITM, GINS1, GINS2, GINS4, GLMN, GLO1, GLRX2, GLRX3, GLRX5,
GLS2, GLTP, GLYATL2, GMNN, GMPPB, GNAI2, GNG5, GNL2, GNPDA1, GNPNAT1, GOLGA4, GOLT1A, GOLT1B, GON7, GOPC, GOSR2, GOT2, GPATCH11, GPATCH4, GPCPD1, GPD2, GPR160, GPSM2, GPT2, GREP1,
GRHL3, GRPEL1, GSKIP, GSPT1, GTF2A2, GTF3C6, GTPBP4, GTSE1, GXYLT1, GYG2, GYPE, H2AX, H2AZ1, H2AZ2, H3-3B, HACD2, HAUS3, HAUS8, HBS1L, HCAR2, HDAC8, HDIP1, HELLS, HES4, HES6,
HGD, HIGD1A, HILPDA, HIRIP3, HJURP, HLF, HMBS, HMGB1, HMGB3, HMGCS1, HMGN1, HMGN2, HMGN3, HMOX1, HNRNPA2B1, HNRNPA3, HNRNPAB, HNRNPD, HNRNPDL, HNRNPH3, HNRNPL, HNRNPR, HNRNPU, HOMER1, HOOK2,
HORMAD1, HPRT1, HRAS, HRNR, HSBP1, HSD11B2, HSD17B4, HSD17B7, HSDL2, HSP90AA1, HSPA14, HSPA4, HSPA4L, HSPA5, HSPA9, HSPB1, HSPE1, HUS1, HYCC1, HYLS1, ID1, ID2, ID3, IDH1, IDH2,
IDH3A, IDI1, IFI30, IFT25, IGFBP2, IGFBPL1, IGFL4, IGSF9, IKBIP, IL12A, IL17RB, IL22RA2, IMMP1L, IMP4, INIP, INSIG1, INTS8, IRX3, IRX5, IRX6, ITGAE, ITGB1BP1, ITPK1, ITSN2, JPT1,
KANSL1, KATNBL1, KBTBD7, KBTBD8, KCMF1, KCNG3, KCTD1, KCTD12, KCTD14, KDELR2, KIF20A, KIF20B, KIF21A, KIF22, KIF5B, KIFBP, KIFC1, KIFC2, KLC3, KLHL22, KLK5, KLK6, KLK8, KLK9, KNOP1,
KNSTRN, KPNA2, KPNB1, KREMEN2, KRT10, KRT15, KRT16, KRT19, KRT38, KRT5, KRT6A, KRT8, KRT81, LAD1, LAGE3, LAMTOR5, LANCL2, LBR, LCMT2, LCORL, LDHA, LDLR, LEPROTL1, LETM1, LGALS1,
LHX2, LIG4, LIN9, LMBR1, LMNB1, LMO4, LNPK, LOC112694756, LOX, LPCAT3, LRP8, LRR1, LRRC31, LRRC40, LRRC59, LRRC75B, LRRC8D, LRRCC1, LRRFIP1, LSM1, LSM12, LSM5, LTV1, LUC7L, LY6D,
LYAR, LYRM2, LYRM7, MAB21L4, MACROH2A1, MAD2L1, MAFB, MAGEA10, MAGEA12, MAGEA6, MAGI3, MAGOHB, MAGT1, MAL2, MALL, MANEAL, MANF, MAP2K1, MAP3K6, MAPK1IP1L, MAPK9, MAPRE1, MAPT, MARCHF5, MARK1,
MB, MBD4, MCC, MCCC2, MCM10, MCM8, MCTS1, MCUB, MDH1, MEA1, MED31, MED6, MED7, MED8, MELK, MEMO1, MESD, MESP1, METTL1, MFSD2A, MGST1, MICA, MICALL2, MICOS10, MICOS13,
MICU2, MIS18A, MISP3, MITD1, MIX23, MOCS2, MOGAT2, MORF4L1, MORF4L2, MPC1, MPC2, MPDU1, MPHOSPH10, MPHOSPH6, MPV17L, MPZL3, MREG, MRI1, MRM1, MRM2, MRPL1, MRPL12, MRPL13, MRPL17, MRPL18,
MRPL19, MRPL3, MRPL30, MRPL35, MRPL39, MRPL40, MRPL41, MRPL42, MRPL47, MRPL50, MRPL58, MRPS10, MRPS11, MRPS15, MRPS16, MRPS17, MRPS18C, MRPS35, MRPS5, MRPS7, MRS2, MRTO4, MSANTD3, MSMO1, MSTO1,
MTCH2, MTDH, MTERF2, MTFP1, MTFR1, MTFR1L, MTFR2, MTIF3, MTO1, MTRES1, MTX2, MUC1, MUCL1, MVD, MVK, MYBL2, MYCBP, MYL6, MYORG, MZT1, NAA15, NAA50, NAALADL2, NAE1, NAGK,
NANOS1, NANS, NAP1L5, NASP, NAT8, NCAPG, NCAPH, NCBP2, NCCRP1, NCLN, NCS1, NDC80, NDUFA13, NDUFA3, NDUFA5, NDUFA6, NDUFAB1, NDUFAF4, NDUFAF5, NDUFAF8, NDUFB3, NDUFB8, NDUFB9, NDUFC2, NDUFS6,
NDUFV3, NECAP1, NECTIN1, NEDD1, NEK2, NETO2, NHERF1, NKD1, NKTR, NLRP2B, NME1, NMT1, NOL10, NOL12, NOLC1, NOM1, NOMO2, NOP56, NOP58, NPRL3, NPY1R, NPY5R, NQO1, NREP, NRK,
NRM, NRSN2, NSDHL, NSUN2, NTMT1, NUCB2, NUDC, NUDT15, NUDT22, NUDT5, NUDT8, NUMBL, NUP107, NUP62CL, NUP93, NUS1, NUTM2G, NXPH4, ODF2L, OGFOD1, OIP5, OLFML3, ONECUT2, OR11A1, ORC6,
ORMDL1, ORMDL2, OSGEP, OSTF1, OVCA2, OXCT1, OXGR1, OXNAD1, P2RY6, P4HA1, P4HA2, PA2G4, PACC1, PAICS, PAIP1, PAK1IP1, PAK4, PAQR4, PAQR5, PARP9, PARPBP, PBK, PCBP4, PCDHB16, PCLAF,
PCMT1, PCNA, PCSK7, PCSK9, PCYT2, PDAP1, PDCD5, PDE12, PDHA1, PDIA3, PDIA4, PDPK1, PDSS1, PEA15, PEDS1, PEX13, PEX3, PFN1, PFN2, PGAM4, PGAM5, PGK1, PGP, PGRMC1, PHAX,
PHB1, PHKG2, PHLDA2, PIAS3, PICK1, PIGM, PIGX, PIK3R1, PIK3R3, PIMREG, PIR, PITPNM3, PITX1, PKM, PKMYT1, PKP3, PLA2G12A, PLA2G2A, PLAA, PLCH1, PLEKHG4B, PLEKHJ1, PLEKHN1, PLEKHS1, PLIN4,
PLK4, PLOD2, PLPPR2, PLXND1, PNN, PNO1, PNPLA3, PNPT1, PNRC2, POC5, POGLUT3, POLA2, POLE2, POLE3, POLR1F, POLR1G, POLR2L, POLR3F, POLR3G, POLR3K, POMP, POP5, POTEF, POU2AF3, PPA2,
PPAN-P2RY11, PPARG, PPCS, PPIC, PPIF, PPIH, PPIL1, PPIL3, PPME1, PPP1CB, PPP1R1B, PPP1R2, PPP1R7, PPP2CA, PPP2CB, PPP2R1B, PPP4R3A, PPP6C, PPY, PRADC1, PRDX1, PRDX3, PREB, PRELID1, PRELID2,
PRELID3A, PRELID3B, PRKAR2A, PRKAR2B, PRMT6, PROC, PROM2, PRP4K, PRPF38A, PRPF40A, PRR13, PRRG4, PSAT1, PSIP1, PSMA1, PSMA3, PSMA4, PSMA6, PSMA7, PSMB1, PSMB2, PSMC1, PSMC2, PSMC3, PSMC3IP,
PSMC4, PSMC5, PSMC6, PSMD1, PSMD11, PSMD12, PSMD13, PSMD14, PSMD3, PSMD6, PSMD7, PSMD8, PSME2, PSME3, PSMG1, PSPH, PSRC1, PTCHD1, PTGES2, PTGES3, PTP4A1, PTP4A2, PTPN20, PTRH2, PTTG1,
PUM3, PUSL1, PVR, QPRT, QTMAN, R3HDM1, RAB18, RAB19, RAB1A, RAB26, RAB27A, RAB2A, RAB30, RAB33B, RAB5A, RAB5IF, RAB7B, RAB8A, RABEP2, RABIF, RAD23B, RAD51AP1, RAD54L, RALB, RALY,
RAN, RANBP1, RAP1A, RAP1B, RAP1GDS1, RAP2B, RAP2C, RASGEF1B, RBBP8, RBIS, RBM14-RBM4, RBM15, RBM17, RBM25, RBM3, RBM34, RBM39, RBX1, RCAN1, RCOR2, RCSD1, RDH10, RDH11, RDX, REEP1,
RELT, REXO2, RFC3, RFC5, RFWD3, RGMA, RGS2, RGS3, RHAG, RHBDL2, RHEB, RHOD, RIBC2, RIMS2, RIMS4, RIOK1, RMI1, RMND5B, RNASEH1, RNASEH2B, RNASEH2C, RNF11, RNF115, RNF138, RNF14,
ROCK1, RORA, RPE, RPF2, RPP30, RPP40, RPS6KA4, RPS6KB2, RRAS2, RRBP1, RRM2, RRN3, RRP15, RRP36, RRP7A, RRS1, RSKR, RSRC1, RSRC2, RSU1, RTCA, RTL8B, RTN4, RTN4IP1, RTRAF,
RUMY2, RUSC1, RWDD4, S100A14, S100A2, S100A8, S100A9, S1PR3, S1PR5, SANBR, SAP30, SAPCD2, SAR1B, SBDS, SC5D, SCD, SCFD1, SCLT1, SCML1, SCOC, SCPEP1, SCYL2, SDF2L1, SDHAF3, SDHD,
SEC11C, SEC13, SEC14L3, SEC22B, SEC61B, SEC61G, SEC63, SEH1L, SELENBP1, SELENOT, SELENOW, SEPHS1, SEPTIN7, SERP1, SERPINB5, SFT2D1, SFXN1, SFXN2, SFXN4, SGO1, SGO2, SH3BGRL3, SH3BP1, SH3D19, SH3GL1,
SH3RF2, SHCBP1, SIGMAR1, SKA1, SKA2, SKA3, SLAIN2, SLBP, SLC15A2, SLC16A13, SLC16A14, SLC16A3, SLC16A6, SLC19A2, SLC1A4, SLC25A1, SLC25A10, SLC25A11, SLC25A16, SLC25A19, SLC25A21, SLC25A29, SLC25A33, SLC25A35, SLC25A4,
SLC25A5, SLC26A6, SLC27A4, SLC29A2, SLC2A1, SLC2A4RG, SLC2A6, SLC2A8, SLC35A3, SLC35B4, SLC36A4, SLC38A12, SLC38A3, SLC39A8, SLC41A2, SLC49A4, SLC4A11, SLC50A1, SLC52A2, SLC61A1, SLC9A7, SLCO4A1, SLF1, SLFN11, SLIRP,
SMAP2, SMARCA4, SMC4, SMC6, SMIM15, SMNDC1, SNAPC3, SNRNP25, SNRNP70, SNRPA1, SNRPD2, SNRPD3, SNRPE, SNRPF, SNRPG, SNX10, SNX3, SOAT2, SOWAHA, SOX11, SP6, SPAG1, SPAG5, SPATS2L, SPC24,
SPC25, SPCS2, SPDEF, SPDL1, SPPL2A, SPRYD7, SPTLC3, SQLE, SRD5A3, SREBF1, SRFBP1, SRMS, SRP19, SRP9, SRPRA, SRPRB, SRRM1, SRRT, SRSF1, SRSF10, SRSF2, SRSF3, SRSF4, SRSF5, SRSF7,
SRSF9, SSBP1, SSR1, SSR3, STAC2, STARD4, STC1, STIP1, SUB1, SUCLA2, SUCLG1, SULT2B1, SURF2, SUSD4, SVIP, SYNC, SYNCRIP, SYT12, TACC3, TAF13, TAF7L, TAF9, TAGLN2, TAMM41, TARDBP,
TAX1BP3, TBATA, TC2N, TCERG1, TCF19, TCF7L1, TCHH, TCOF1, TCP1, TDG, TEAD2, TELO2, TENM1, TENT5A, TENT5B, TEX30, TEX9, TF, TFDP1, TFG, TFPT, TGFB3, THAP7, THAP8, THRSP,
TIMCC, TIMM10, TIMM10B, TIMM17A, TIMM21, TIMM22, TIMM29, TIMM44, TIMM8A, TIMM8B, TIPIN, TIPRL, TK1, TLCD1, TLCD2, TLE2, TLE5, TMA16, TMCO1, TMED10, TMED2, TMED9, TMEM100, TMEM126A, TMEM126B,
TMEM132A, TMEM138, TMEM141, TMEM14A, TMEM14B, TMEM167A, TMEM183A, TMEM217B, TMEM223, TMEM267, TMEM33, TMEM38B, TMEM40, TMEM41A, TMEM45A, TMEM62, TMEM65, TMEM70, TMEM97, TMPRSS4, TOB1, TOMM40, TOMM5, TOP2A, TOR3A,
TP53INP2, TP53RK, TPD52, TPH2, TPI1, TPM3, TPMT, TPX2, TRA2A, TRA2B, TRAPPC14, TRIAP1, TRIM24, TRIP13, TRMT10C, TRMT6, TRMU, TROAP, TSC22D2, TSC22D3, TSEN15, TSHZ2, TSKU, TSLIG3A, TSPAN13,
TTC13, TTC39A, TTK, TTLL7, TTYH3, TUBA1B, TUBA8, TUBB, TUBB2A, TUBB3, TUBB4B, TUBB6, TUBG1, TWF1, TXNDC17, TXNDC9, TYMS, U2AF1, U2AF2, U2SURP, UBA3, UBAC1, UBE2D2, UBE2E1, UBE2G2,
UBE2I, UBE2L3, UBE2M, UBE2N, UBE2S, UBE2T, UBE2V2, UBE3A, UBL4A, UCHL1, UCHL3, UCHL5, UCP2, UFD1, UFM1, UHRF1, UNC13D, UNC5B, UNG, UPF3B, UQCC5, UQCRC1, UQCRC2, UQCRFS1, UQCRH,
UQCRQ, USB1, USP14, USP18, UTP11, UTP6, UXT, VASH2, VBP1, VCL, VCP, VCPKMT, VDAC3, VEGFA, VMA12, VMA21, VMP1, VOPP1, VPS72, VRK1, VRK2, VTA1, VTI1A, VWA1, WDR1,
WDR12, WDR4, WDR5, WDR77, WRAP53, WSB2, WT1, XBP1, XRCC2, YAF2, YRDC, YWHAB, YWHAE, YWHAG, YWHAH, YWHAQ, YWHAZ, ZBTB2, ZBTB7C, ZC3H15, ZCCHC10, ZHX1, ZIC5, ZMAT4, ZMPSTE24,
ZNF107, ZNF165, ZNF207, ZNF257, ZNF326, ZNF35, ZNF367, ZNF429, ZNF43, ZNF431, ZNF467, ZNF530, ZNF583, ZNF680, ZNF682, ZNF695, ZNF703, ZNF706, ZNF714, ZNF726, ZNF793, ZNF90, ZNF93, ZNG1B, ZNG1C,
ZNG1E, ZNHIT6, ZRANB2, ZUP1, ZWILCH, ZWINT

Study: GSE205729, GSE205731
